Experiment: KLF5 KO MOUSE GSE43806 CREEDSID GENE 1427 DOWN
Species: Mus musculus (genes given as human orthologs)
Database: ChEA3 benchmark signatures
Content: genes that go down after a single transcription factor is knocked out, knocked down or overexpressed (GEO study)

Genes (161):
ARL6IP6, UTY, IL7R, SPDL1, PLBD1, BET1L, HLF, SNORA30, RNASE6, EI24, ASF1B, CCNE2, IAH1, SYCP1, CD86, BCL7A, TADA1, SNORD1B, IRGM, SNORD35B, TMX1, DCUN1D4, KDM5D, KLK1, MIR218-1,
PRKCB, TIMCC, PARP11, CD79A, GCH1, SPART, DNAH8, MCTS2, NAXD, NUCLEOLIN, TCEAL5, SLC9A9, TIMM50, TIMM13, SLIT2, FZD3, TRAM2, POP4, MRPL14, H2AC4, FAM221A, RIDA, SLC25A13, BFSP2, SEMA3E,
CCNI, BLNK, SNORA5C, SLAMF6, IDH2, AKAP12, MIR29C, OTUD1, SNORD58B, TAPBP, ELAC1, FCHO1, SRL, SPA17, MEX3C, RAG1, NR1I4, TOMM22, IFI35, ARF3, SLC15A2, MIR30E, NEDD9, XAF1, GIMAP6,
MMAA, S100A10, IGLL1, SLC2A10, ZNHIT6, NDUFAF5, MIR186, NKG7, GINS3, CHAC2, IL2RG, RALA, ALG14, TSPAN6, TMEM255A, CECR2, RAG2, HIVEP2, ATP13A3, LTB, AKIP1, GDPD3, NAALADL2, VTA1, SNORA65,
HACD3, FUNDC1, THAP2, BTBD7, S100B, SNORA28, ZBTB33, KYNU, PTGR1, PRMT2, TMEM223, TMEM9B, TNIP3, METTL4, SPATA13, LAGE3, PAX5, PRDM11, LEF1, NDFIP1, SPC25, STARD3NL, MTHFD2L, FAM199X, BANK1,
VPREB3, NR1I3, RPIA, SNORA69, IDI1, RAB5B, USP22, SDC1, PFN2, SNAPC5, LIG4, TRIAP1, PIMREG, SPACA1, MIR107, SMN1, EBF1, ZDHHC2, SLC25A37, SNORD68, SNORA16A, WDR83OS, CD79B, VPREB1, BUD13,
ATP1B1, HOXA9, RGL1, ZMAT1, DDX3Y, CD19, TRMT10A, EME1, MGST2, STAT2, GNRH1
